# CPC006 MDST8 6H-parthenolide-20.0

Organism: Homo sapiens
Source: Enrichr library LINCS L1000 Chem Pert
Set type: genes differentially expressed after treatment with a drug or compound
Resource: https://clue.io/

Up-regulated or higher (94):
AKAP8, AKAP8L, AP2S1, AP3S2, ARHGAP12, ASPN, BRD3OS, BSPRY, C5, CAPN10, CCDC144A, CCDC25, CCND1, CCND2, CCND3, CCR3, CDC45, CGREF1, CYLD, DICER1, DKFZP434A062, EIF3D, EXOSC4, FPGS, GNRHR,
HBB, HSP90B1, IGHM, INVS, ITGA2, ITGB3, ITGB5, KCNK15, KCNMA1, KDM4C, KIAA0319, KLHL21, KLHL27, KPNA1, KRTAP9-9, KSR1, LOC145678, MAP2K2, MARS1, MEIS3P1, MTMR7, NBR1, NCR3, NOX1, NREP,
NRXN3, NUDT21, NUSAP1, OAS1, PATZ1, PHGDH, PKP3, PLA2G2E, PLEKHA5, PLEKHA6, PLSCR2, PLXNB1, PPP1CA, PRAF2, PRNP, PTK2B, PTMA, RAB3GAP1, RAD50, RBFOX1, RIMS2, RNF34, RNF39, SF1, SIGLEC8,
SLC29A1, SLC30A10, SLC38A7, SNX3, SOD2, SPACA9, SPICE1, SPIDR, SPINK2, SPPL2B, SRC, SRGN, TADA3, WASHC3, ZNF783, ZNF79, ZNHIT2, ZNHIT3, ZNHIT6

Down-regulated or lower (75):
ACTB, ADAM28, ADAM3A, AGBL2, APMAP, AQP1, ARID5B, ASCC3, ASGR2, ATF1, ATP11B, ATP6V1F, ATXN7L1, BAHCC1, BCKDHB, BLMH, BMP15, BMP7, C2, C6orf62, CALCRL, CAMK1G, CAPNS1, CARMIL1, CCDC40,
CCL5, CCNC, CDC14B, CENPS, CEP164, CLDN7, CLINT1, CLSTN1, CNTNAP1, CR2, CSH1, DCAF8, DDIT4, DIPK2B, DLEC1, DLX5, DPF2, ECD, EGFR, EID1, ENPP1, GFPT1, GP2, HKDC1, HLA-DRA,
HNRNPH3, IGFBP1, KAZN, KIF5B, LDLRAD4, NPY4R, OPLAH, OXA1L, PDE4DIP, PPIA, PPIB, PPID, PPP1R17, PSMG1, RAB11FIP2, RADX, SKIC2, SNX6, SPAG7, STAT5B, TANC2, TIPARP, TMEM230, XBP1, XPNPEP2
